Gene set: LJP006 HME1 24H-AT-7519-3.33
Species: Homo sapiens
Database: Enrichr library LINCS L1000 Chem Pert
Set type: genes differentially expressed after treatment with a drug or compound
Resource: https://clue.io/

Up-regulated or higher (147):
- GATA2 (GATA binding protein 2)
- LTBP1 (latent transforming growth factor beta binding protein 1)
- KCNAB2 (potassium voltage-gated channel subfamily A regulatory beta subunit 2)
- SERPINA3 (serpin family A member 3)
- ATP2B2 (ATPase plasma membrane Ca2+ transporting 2)
- CREB1 (cAMP responsive element binding protein 1)
- PLBD1 (phospholipase B domain containing 1)
- AOC1 (amine oxidase copper containing 1)
- NR4A1 (nuclear receptor subfamily 4 group A member 1)
- CYCS (cytochrome c, somatic)
- FZD5 (frizzled class receptor 5)
- HES1 (hes family bHLH transcription factor 1)
- VTCN1 (V-set domain containing T cell activation inhibitor 1)
- AQP1 (aquaporin 1 (Colton blood group))
- CXCL10 (C-X-C motif chemokine ligand 10)
- SEL1L3 (SEL1L family member 3)
- GRN (granulin precursor)
- IGFBP2 (insulin like growth factor binding protein 2)
- ESR1 (estrogen receptor 1)
- SELENOP (selenoprotein P)
- RGS16 (regulator of G protein signaling 16)
- CD84 (CD84 molecule)
- CCL8 (C-C motif chemokine ligand 8)
- CCL20 (C-C motif chemokine ligand 20)
- FLRT2 (fibronectin leucine rich transmembrane protein 2)
- ADAMTS1 (ADAM metallopeptidase with thrombospondin type 1 motif 1)
- HRG (histidine rich glycoprotein)
- EGR1 (early growth response 1)
- HMGCS2 (3-hydroxy-3-methylglutaryl-CoA synthase 2)
- PTCH1 (patched 1)
- EPHX1 (epoxide hydrolase 1)
- ITM2A (integral membrane protein 2A)
- DYNC1I1 (dynein cytoplasmic 1 intermediate chain 1)
- MMP12 (matrix metallopeptidase 12)
- PCBP2 (poly(rC) binding protein 2)
- SH3BGRL (SH3 domain binding glutamate rich protein like)
- FAM162A (family with sequence similarity 162 member A)
- CERS6 (ceramide synthase 6)
- LEFTY1 (left-right determination factor 1)
- SERPINA5 (serpin family A member 5)
- SUSD4 (sushi domain containing 4)
- COL3A1 (collagen type III alpha 1 chain)
- CFD (complement factor D)
- BLNK (B cell linker)
- SERPINF1 (serpin family F member 1)
- LRRC17 (leucine rich repeat containing 17)
- PLAGL1 (PLAG1 like zinc finger 1)
- TSPAN7 (tetraspanin 7)
- VNN1 (vanin 1)
- GUSBP3 (GUSB pseudogene 3)
- ADA2 (adenosine deaminase 2)
- MAGEA6 (MAGE family member A6)
- CADM1 (cell adhesion molecule 1)
- FTH1 (ferritin heavy chain 1)
- CTSC (cathepsin C)
- HMGN5 (high mobility group nucleosome binding domain 5)
- IDS (iduronate 2-sulfatase)
- PTPRD (protein tyrosine phosphatase receptor type D)
- ID1 (inhibitor of DNA binding 1)
- CREG1 (cellular repressor of E1A stimulated genes 1)
- CDH1 (cadherin 1)
- NGRN (neugrin, neurite outgrowth associated)
- OVGP1 (oviductal glycoprotein 1)
- GUCY1A1 (guanylate cyclase 1 soluble subunit alpha 1)
- SCD5 (stearoyl-CoA desaturase 5)
- ID3 (inhibitor of DNA binding 3)
- TNFSF10 (TNF superfamily member 10)
- PLPPR4 (phospholipid phosphatase related 4)
- JUNB (JunB proto-oncogene, AP-1 transcription factor subunit)
- SFRP4 (secreted frizzled related protein 4)
- SYNGR2 (synaptogyrin 2)
- GGH (gamma-glutamyl hydrolase)
- ALDH5A1 (aldehyde dehydrogenase 5 family member A1)
- TUSC3 (tumor suppressor candidate 3)
- RPL31 (ribosomal protein L31)
- GPM6A (glycoprotein M6A)
- IGFBP7 (insulin like growth factor binding protein 7)
- SOX17 (SRY-box transcription factor 17)
- SCNN1A (sodium channel epithelial 1 subunit alpha)
- CXCL8 (C-X-C motif chemokine ligand 8)
- GADD45B (growth arrest and DNA damage inducible beta)
- GFOD1 (Gfo/Idh/MocA-like oxidoreductase domain containing 1)
- RNASET2 (ribonuclease T2)
- PROM1 (prominin 1)
- ALDOC (aldolase, fructose-bisphosphate C)
- ACKR3 (atypical chemokine receptor 3)
- ATF3 (activating transcription factor 3)
- TPD52 (tumor protein D52)
- BTG2 (BTG anti-proliferation factor 2)
- ZNF91 (zinc finger protein 91)
- ITPR1 (inositol 1,4,5-trisphosphate receptor type 1)
- SCGB2A1 (secretoglobin family 2A member 1)
- LRBA (LPS responsive beige-like anchor protein)
- PCOLCE2 (procollagen C-endopeptidase enhancer 2)
- MMP9 (matrix metallopeptidase 9)
- PRKAR2B (protein kinase cAMP-dependent type II regulatory subunit beta)
- AKR1C3 (aldo-keto reductase family 1 member C3)
- IGFBP3 (insulin like growth factor binding protein 3)
- CTTN (cortactin)
- AMFR (autocrine motility factor receptor)
- ALDH2 (aldehyde dehydrogenase 2 family member)
- LGR5 (leucine rich repeat containing G protein-coupled receptor 5)
- STC1 (stanniocalcin 1)
- GPNMB (glycoprotein nmb)
- EPHB2 (EPH receptor B2)
- FBP1 (fructose-bisphosphatase 1)
- MYO6 (myosin VI)
- ATP2B4 (ATPase plasma membrane Ca2+ transporting 4)
- ANO1 (anoctamin 1)
- NTS (neurotensin)
- MLLT11 (MLLT11 transcription factor 7 cofactor)
- DMXL2 (Dmx like 2)
- ISG15 (ISG15 ubiquitin like modifier)
- FOSB (FosB proto-oncogene, AP-1 transcription factor subunit)
- TNFAIP2 (TNF alpha induced protein 2)
- MATN2 (matrilin 2)
- FOS (Fos proto-oncogene, AP-1 transcription factor subunit)
- ADAMDEC1 (ADAM like decysin 1)
- ZNF331 (zinc finger protein 331)
- CRP (C-reactive protein)
- GPX3 (glutathione peroxidase 3)
- LAGE3 (L antigen family member 3)
- MAGEA3 (MAGE family member A3)
- RBP1 (retinol binding protein 1)
- CSTA (cystatin A)
- H1-2 (H1.2 linker histone, cluster member)
- FABP6 (fatty acid binding protein 6)
- CLU (clusterin)
- ADD3 (adducin 3)
- ENO2 (enolase 2)
- IER3 (immediate early response 3)
- SLC27A2 (solute carrier family 27 member 2)
- MXI1 (MAX interactor 1, dimerization protein)
- GC (GC vitamin D binding protein)
- ASRGL1 (asparaginase and isoaspartyl peptidase 1)
- EIF5A (eukaryotic translation initiation factor 5A)
- RAMP1 (receptor activity modifying protein 1)
- SDC2 (syndecan 2)
- KNG1 (kininogen 1)
- ADH1B (alcohol dehydrogenase 1B (class I), beta polypeptide)
- NR4A2 (nuclear receptor subfamily 4 group A member 2)
- CYB5A (cytochrome b5 type A)
- LOC100505650
- CXADR (CXADR cell adhesion molecule)
- JUN (Jun proto-oncogene, AP-1 transcription factor subunit)
- ME1 (malic enzyme 1)
- MMP1 (matrix metallopeptidase 1)

Down-regulated or lower (74):
AGTR1 AHNAK2 AURKA BAG3 CA2 CAB39 CCNA2 CCNB2 CDC20 CDC42EP3 DDIT4 DKK1 DNAJB1 DUSP4 DUSP6 ETV5 FHL2 FOSL1 FOXJ3 FOXO1 FOXO3 GAS1 H2AX HMGA2 HSPA8
HSPH1 IFI16 IGF2BP3 INHBB IRS2 IVNS1ABP KLK5 KRT14 KRT15 KRT23 KRT7 LSM5 LTF MAPKAPK2 MAT2A MKNK2 MTUS1 MYBPC1 NFIL3 NNMT PACSIN2 PCNA PDGFA PHLDA1 PLK1
PSD3 PTPN12 PTX3 PXDN RASA1 RBPJ S100P SMC4 SOX9 STIP1 SUV39H1 TCN1 TGFBR2 TIPARP TLE1 TRAM2 TRAPPC3 TXLNA TYMS UAP1 UBE2C USP22 VGLL4 XBP1
